Gene list: GRM8
Species: Homo sapiens
Database: Harmonizome dataset LINCS L1000 CMAP CRISPR Knockout Consensus Signatures
Description: glutamate receptor, metabotropic 8. L-glutamate is the major excitatory neurotransmitter in the central nervous system and activates both ionotropic and metabotropic glutamate receptors. Glutamatergic neurotransmission is involved in most aspects of normal brain function and can be perturbed in many neuropathologic conditions. The metabotropic glutamate receptors are a family of G protein-coupled receptors, that have been divided into 3 groups on the basis of sequence homology, putative signal transduction mechanisms, and pharmacologic properties. Group I includes GRM1 and GRM5 and these receptors have been shown to activate phospholipase C. Group II includes GRM2 and GRM3 while Group III includes GRM4, GRM6, GRM7 and GRM8. Group II and III receptors are linked to the inhibition of the cyclic AMP cascade but differ in their agonist selectivities. Alternatively spliced transcript variants encoding different isoforms have been described for this gene. [provided by RefSeq, Jul 2008] (NCBI Entrez Gene Database, 2918)
Link: https://ncbi.nlm.nih.gov/gene/2918
Set type: gene perturbation
Association: gene-gene associations by differential expression of gene A following perturbation of gene B
Measurement: gene expression by L1000 assay

Increased expression (250):
RPS4Y1, KDM5D, EIF1AY, CCP110, TXNDC9, HSPA2, TSPAN8, ACOT9, OLFM1, CTSH, NR2F2, CXCL1, GALC, MMP12, TGM2, TMC5, DPEP1, C1QB, LAMC2, THAP11, AFF1, NME4, LGR5, NEFH, SORD,
RPS5, SNAP25, ALDH1A2, GATM, SF3A2, WIF1, AOC1, ARHGEF10, NUSAP1, PIR, ETV5, TPPP3, SLC39A4, MGP, NAT1, IDH2, ACSL5, SPEN, APOD, AGPAT5, ARID4A, DDX3Y, CYP1B1, PTDSS1, NXN,
DEFA5, UCP2, AOPEP, PRPS2, RB1, PODXL, CXCL5, ZEB1, VSIG4, CLIC5, DMD, NELL2, TMEM176B, IGFBP4, CDC42EP4, VRK1, LAMP3, NPEPL1, CDC42EP3, PDGFRA, DDX1, MTUS1, CHST2, SACS, PSAT1,
DES, DKK1, SRC, SIVA1, GATA6, CFTR, C7, SELENOW, ASMTL, ODAM, TCF12, TIMM17B, RAMP1, NTS, PLTP, ROBO1, ITGB4, BMI1, IMPDH2, SETBP1, MS4A6A, RFC3, SLC25A6, SMS, SUB1,
FCER1G, SUMO3, MS4A4A, OSR2, C1QA, CHGB, BGN, IFIT1, CDC20, ALDOB, COL18A1, NID1, IL15, CSF2RB, ARL4A, HEPH, SRGN, STAG2, SLC7A1, CHSY1, PPP1R13B, PLN, LAMP5, TMEM176A, ANAPC15,
MTA1, GAS1, LUM, FRS2, TIMM9, ARHGAP6, RTN2, SNRNP70, RBM10, IGFBP2, ADI1, PNKP, FCGR2A, LRP4, PDE4A, HSD17B12, PLGRKT, MTDH, FCGRT, AHCY, MSLN, CRY1, CCDC85B, SMARCA2, SMTN,
SMYD2, CD320, CEP15, OXA1L, CD1E, SMYD3, KLK6, FDXR, BOP1, SLC24A3, CHPT1, PLD3, HNRNPUL1, CDK5R1, TBC1D4, MYH7B, XPNPEP1, LACTB2, GSTP1, ADGRL2, JADE2, RAB23, FLRT3, RPS27L, SLC1A5,
CD163, MICALL2, HTR2B, REX1BD, ASRGL1, C19orf53, ETV4, ENO2, FZD6, PCGF2, SUV39H1, LZTFL1, HS3ST1, MIOS, CALML4, PLLP, CLNS1A, USP7, SECISBP2L, RET, PTCH1, ESD, CNDP2, TDG, STK3,
HERC5, RAPGEF5, ADRA2A, PLK1, SMAD2, RIMS2, MYBPC1, OLFM4, ZNF22, DOCK4, TESC, RXYLT1, APOC2, PGF, CDT1, PRDX4, PRSS12, ELF5, LIG1, COL4A2, EPHB2, ADGRF5, REG3A, CLEC11A, DLGAP5,
YEATS4, CREB3L2, XPNPEP2, PAPSS1, GIPC1, GSTO1, RELN, LCP2, ADAM28, REG1A, UBE2S, TRIM28, ARID1A, ELP1, RLIG1, IRS1, TCIM, HSP90B2P, MAGEA3, GPRASP1, CD93, RNF43, CAPN3, MUC5B, EIF3E

Decreased expression (250):
EIF5A MAP7 CA2 XIC EIF2S3 TFPI2 S100A10 CPE TPBG SIRT3 GLIPR1 SPINK2 FN1 CLU CD36 IKBKE STC2 HMGCS2 KLF6 NEAT1 ASPH PITX3 KRT19 CLDN7 MCL1
CASP2 SC5D CD52 PDIA3 LOX IARS2 HSPA1A TARP RAD23B SELENOP AZGP1 SUPV3L1 MTCL1 DNAJA3 AUTS2 CTSA RNF125 MUC1 S100A4 CSNK2A2 MIR22HG CGA TACSTD2 PDGFD COL1A2
SOD2 ABHD4 IFITM3 PEG10 EZR TNFSF4 PRDX2 RETREG1 MICAL2 ZNF117 ZNF721 RIPK2 THBS2 NIBAN1 CHP1 PHLDA2 KRT18 NPIPB3 NLRP2 ZNF160 NPR3 LSP1 IL7R TMT1A ZNF91
ADIPOQ HSPB8 ETS1 HIRA DUSP1 BLNK SDC4 PXDN MAP1LC3B AHNAK MS4A1 HOPX PLIN1 MARCKS TSPAN5 NRN1 TUBB2A OSBPL10 TRMT2B MMP9 F3 MYOF FHL1 DENND5A KLF2
UCHL1 TOX DLST CD83 BCL6 CRYBG1 SPTSSA GUSBP3 RHOBTB3 CD81 RIPOR2 MEF2C THBS4 ZNF611 DDR2 G6PD IMPA2 AFP TNIK BEX1 POLR2D STX7 DHRS2 COL11A1 F2RL1
SKAP2 DHDDS ANXA6 VCL PPARG STK10 PHLDA1 CCNG2 CSAD ATF3 RCAN1 APOLD1 CLEC2D HLA-B SOX11 WLS VNN1 SCGB2A2 AKR1C1 ALAS2 ZNF665 ADIRF PYGB GBP2 PSMF1
SEC61G GCH1 PAX6 SLC17A5 GSTA1 XRCC2 MYL6 BCAS4 LAPTM4A SORL1 LGALS2 NBPF10 AKR1C2 CA12 PFDN6 DLK1 TLCD3A ECHDC3 GNAS ADM RAB5IF NDFIP1 PLAGL1 NAGK GNG11
PMAIP1 RTL8C LRRC15 BCAP31 STK38 SPARC PRDX6 FABP4 LOXL2 CNN3 REL CD99 HLA-A CFB CD59 SORT1 PJA1 PEA15 PGD SERINC5 STT3A IFITM2 CEACAM6 TGIF1 ZNF165
TSPAN13 FCMR ALDH6A1 ABLIM3 CPB1 PIK3CD TRIM16 UPP1 SPRR3 ESYT1 MINDY1 NR1H3 FRY AK4 PFKP SFRP4 TICAM1 ZDHHC13 DNAJC7 MPHOSPH8 DUSP2 FST CRABP2 EMC3 GM2A
PHACTR2 PTGER4 TMBIM6 ITCH UGP2 SMPDL3A PFKFB3 DNMT3B STX3 SLC6A8 DSTN CDKN2A SCD5 COL10A1 LEP IL17RB PRDX1 ANGPT1 SLC16A7 TFEC GAL ALDH5A1 SCARB2 INPP4B TALDO1
